Organism: Homo sapiens
Source: Enrichr library LINCS L1000 Chem Pert
Set type: genes differentially expressed after treatment with a drug or compound
Resource: https://clue.io/

Up-regulated or higher (107):
- CEP135 (centrosomal protein 135)
- ITGB4 (integrin subunit beta 4)
- SLC3A2 (solute carrier family 3 member 2)
- GTF3C2 (general transcription factor IIIC subunit 2)
- RFX1 (regulatory factor X1)
- CEP104 (centrosomal protein 104)
- POP5 (POP5 ribonuclease P/MRP subunit)
- RPA1 (replication protein A1)
- PTMA (prothymosin alpha)
- RNASEH2A (ribonuclease H2 subunit A)
- PLXNB2 (plexin B2)
- BTF3P11 (basic transcription factor 3 pseudogene 11)
- RIMS2 (regulating synaptic membrane exocytosis 2)
- CCND2 (cyclin D2)
- SOD2 (superoxide dismutase 2)
- ASMTL (acetylserotonin O-methyltransferase like)
- LHX1 (LIM homeobox 1)
- PLSCR2 (phospholipid scramblase 2)
- CNDP2 (carnosine dipeptidase 2)
- IFT81 (intraflagellar transport 81)
- HDAC6 (histone deacetylase 6)
- NPR3 (natriuretic peptide receptor 3)
- SLC26A1 (solute carrier family 26 member 1)
- SOX11 (SRY-box transcription factor 11)
- POLR3F (RNA polymerase III subunit F)
- SRGN (serglycin)
- SYNRG (synergin gamma)
- HUS1 (HUS1 checkpoint clamp component)
- CAPZA2 (capping actin protein of muscle Z-line subunit alpha 2)
- SERPINB13 (serpin family B member 13)
- CD44 (CD44 molecule (IN blood group))
- SPICE1 (spindle and centriole associated protein 1)
- SLC38A7 (solute carrier family 38 member 7)
- CMAS (cytidine monophosphate N-acetylneuraminic acid synthetase)
- MELK (maternal embryonic leucine zipper kinase)
- NQO2 (N-ribosyldihydronicotinamide:quinone dehydrogenase 2)
- NPTX1 (neuronal pentraxin 1)
- CA4 (carbonic anhydrase 4)
- PLP1 (proteolipid protein 1)
- SPPL2B (signal peptide peptidase like 2B)
- SPAG7 (sperm associated antigen 7)
- ZNF512B (zinc finger protein 512B)
- DICER1 (dicer 1, ribonuclease III)
- DUSP7 (dual specificity phosphatase 7)
- SNAPC3 (small nuclear RNA activating complex polypeptide 3)
- CALU (calumenin)
- SIKE1 (suppressor of IKBKE 1)
- UTP14A (UTP14A small subunit processome component)
- PRX (periaxin)
- NPEPL1 (aminopeptidase like 1)
- FOXC2 (forkhead box C2)
- ARID4B (AT-rich interaction domain 4B)
- NR0B2 (nuclear receptor subfamily 0 group B member 2)
- PLXNB1 (plexin B1)
- EHD2 (EH domain containing 2)
- ABI2 (abl interactor 2)
- HSPG2 (heparan sulfate proteoglycan 2)
- SQLE (squalene epoxidase)
- RPL31 (ribosomal protein L31)
- TGFB2 (transforming growth factor beta 2)
- SLC22A1 (solute carrier family 22 member 1)
- PPP1R14B (protein phosphatase 1 regulatory inhibitor subunit 14B)
- SPINK2 (serine peptidase inhibitor Kazal type 2)
- MTERF3 (mitochondrial transcription termination factor 3)
- ADAMTS7 (ADAM metallopeptidase with thrombospondin type 1 motif 7)
- PMEPA1 (prostate transmembrane protein, androgen induced 1)
- ACTL7A (actin like 7A)
- SIGLEC8 (sialic acid binding Ig like lectin 8)
- PLSCR4 (phospholipid scramblase 4)
- ATP5F1D (ATP synthase F1 subunit delta)
- RPL18 (ribosomal protein L18)
- SRPK3 (SRSF protein kinase 3)
- RGS5 (regulator of G protein signaling 5)
- NR3C1 (nuclear receptor subfamily 3 group C member 1)
- TCF20 (transcription factor 20)
- PODXL (podocalyxin like)
- LRTM1 (leucine rich repeat transmembrane protein 1)
- MARS1 (methionyl-tRNA synthetase 1)
- SSTR3 (somatostatin receptor 3)
- SLC38A6 (solute carrier family 38 member 6)
- TANK (TRAF family member associated NFKB activator)
- FGF14 (fibroblast growth factor 14)
- SLC29A1 (solute carrier family 29 member 1 (Augustine blood group))
- HAVCR1 (hepatitis A virus cellular receptor 1)
- CACNB2 (calcium voltage-gated channel auxiliary subunit beta 2)
- SLC30A10 (solute carrier family 30 member 10)
- SRC (SRC proto-oncogene, non-receptor tyrosine kinase)
- RFPL2 (ret finger protein like 2)
- PLS3 (plastin 3)
- NPHP4 (nephrocystin 4)
- PLVAP (plasmalemma vesicle associated protein)
- HUNK (hormonally up-regulated Neu-associated kinase)
- HSP90B1 (heat shock protein 90 beta family member 1)
- CCHCR1 (coiled-coil alpha-helical rod protein 1)
- NR4A2 (nuclear receptor subfamily 4 group A member 2)
- AURKA (aurora kinase A)
- PLXNA1 (plexin A1)
- NPTN (neuroplastin)
- PLXDC1 (plexin domain containing 1)
- ITGA2B (integrin subunit alpha 2b)
- SPN (sialophorin)
- TIMM44 (translocase of inner mitochondrial membrane 44)
- SYTL2 (synaptotagmin like 2)
- CAT (catalase)
- DTNA (dystrobrevin alpha)
- ERC2 (ELKS/RAB6-interacting/CAST family member 2)
- OPRM1 (opioid receptor mu 1)

Down-regulated or lower (31):
- CSH1 (chorionic somatomammotropin hormone 1)
- IL13RA1 (interleukin 13 receptor subunit alpha 1)
- ETHE1 (ETHE1 persulfide dioxygenase)
- ASGR2 (asialoglycoprotein receptor 2)
- ATXN7L1 (ataxin 7 like 1)
- HOOK2 (hook microtubule tethering protein 2)
- CASQ2 (calsequestrin 2)
- CEP83 (centrosomal protein 83)
- DCTN3 (dynactin subunit 3)
- APOC4 (apolipoprotein C4)
- AKAP1 (A-kinase anchoring protein 1)
- CACNB1 (calcium voltage-gated channel auxiliary subunit beta 1)
- FAM114A2 (family with sequence similarity 114 member A2)
- ASMT (acetylserotonin O-methyltransferase)
- CUL4A (cullin 4A)
- PGRMC1 (progesterone receptor membrane component 1)
- CDC14A (cell division cycle 14A)
- CPS1 (carbamoyl-phosphate synthase 1)
- EVA1B (eva-1 homolog B)
- ALOX5AP (arachidonate 5-lipoxygenase activating protein)
- APEH (acylaminoacyl-peptide hydrolase)
- CABIN1 (calcineurin binding protein 1)
- BABAM2 (BRISC and BRCA1 A complex member 2)
- FUBP1 (far upstream element binding protein 1)
- CDHR1 (cadherin related family member 1)
- FZD7 (frizzled class receptor 7)
- BRCA2 (BRCA2 DNA repair associated)
- CDKN2A (cyclin dependent kinase inhibitor 2A)
- CNOT4 (CCR4-NOT transcription complex subunit 4)
- CPS1-IT1 (CPS1 intronic transcript 1)
- RTN2 (reticulon 2)

Set: CPC014 HA1E 6H-b3063-10.0
